Set: CPC013 HA1E 6H-BRD-K68437527-10.0
Species: Homo sapiens
Database: Enrichr library LINCS L1000 Chem Pert
Set type: genes differentially expressed after treatment with a drug or compound
Resource: https://clue.io/

Up-regulated or higher (62):
- ACTL7A (actin like 7A)
- ADK (adenosine kinase)
- AGPAT1 (1-acylglycerol-3-phosphate O-acyltransferase 1)
- ALOX5AP (arachidonate 5-lipoxygenase activating protein)
- ANAPC5 (anaphase promoting complex subunit 5)
- ATP6V0A2 (ATPase H+ transporting V0 subunit a2)
- AURKA (aurora kinase A)
- BAG3 (BAG cochaperone 3)
- BMAL1 (basic helix-loop-helix ARNT like 1)
- CANT1 (calcium activated nucleotidase 1)
- CAPN1 (calpain 1)
- CLTB (clathrin light chain B)
- CMPK1 (cytidine/uridine monophosphate kinase 1)
- COX7A2 (cytochrome c oxidase subunit 7A2)
- CTTN (cortactin)
- CXCR4 (C-X-C motif chemokine receptor 4)
- CYCS (cytochrome c, somatic)
- CYP1A2 (cytochrome P450 family 1 subfamily A member 2)
- DTNA (dystrobrevin alpha)
- EHD2 (EH domain containing 2)
- ERG28 (ergosterol biosynthesis 28 homolog)
- GAPDH (glyceraldehyde-3-phosphate dehydrogenase)
- HAVCR1 (hepatitis A virus cellular receptor 1)
- HSPG2 (heparan sulfate proteoglycan 2)
- HUNK (hormonally up-regulated Neu-associated kinase)
- HUS1 (HUS1 checkpoint clamp component)
- IL16 (interleukin 16)
- IL22RA1 (interleukin 22 receptor subunit alpha 1)
- INTS9 (integrator complex subunit 9)
- ITCH (itchy E3 ubiquitin protein ligase)
- ITGB4 (integrin subunit beta 4)
- KCNQ2 (potassium voltage-gated channel subfamily Q member 2)
- KDR (kinase insert domain receptor)
- KRIT1 (KRIT1 ankyrin repeat containing)
- LIN7A (lin-7 cell polarity scaffold A)
- LOXL2 (lysyl oxidase like 2)
- LSM14A (LSM14A mRNA processing body assembly factor)
- MAGOHB (mago homolog B, exon junction complex subunit)
- MS4A12 (membrane spanning 4-domains A12)
- NCR1 (natural cytotoxicity triggering receptor 1)
- NFIB (nuclear factor I B)
- NPHP4 (nephrocystin 4)
- NPR2 (natriuretic peptide receptor 2)
- NPY (neuropeptide Y)
- NR0B1 (nuclear receptor subfamily 0 group B member 1)
- NR0B2 (nuclear receptor subfamily 0 group B member 2)
- NTRK2 (neurotrophic receptor tyrosine kinase 2)
- PATJ (PATJ crumbs cell polarity complex component)
- PRDM5 (PR/SET domain 5)
- PRX (periaxin)
- REEP4 (receptor accessory protein 4)
- RPA2 (replication protein A2)
- SERPINB13 (serpin family B member 13)
- SYNRG (synergin gamma)
- TDRD3 (tudor domain containing 3)
- TNFAIP8 (TNF alpha induced protein 8)
- TP53BP1 (tumor protein p53 binding protein 1)
- VCAM1 (vascular cell adhesion molecule 1)
- VEGFA (vascular endothelial growth factor A)
- WSB1 (WD repeat and SOCS box containing 1)
- ZKSCAN4 (zinc finger with KRAB and SCAN domains 4)
- ZNF821 (zinc finger protein 821)

Down-regulated or lower (50):
- AIMP2 (aminoacyl tRNA synthetase complex interacting multifunctional protein 2)
- AMT (aminomethyltransferase)
- AMZ2 (archaelysin family metallopeptidase 2)
- ANGPTL2 (angiopoietin like 2)
- AP1M2 (adaptor related protein complex 1 subunit mu 2)
- AP3S2 (adaptor related protein complex 3 subunit sigma 2)
- APLNR (apelin receptor)
- APOC4 (apolipoprotein C4)
- AQP4 (aquaporin 4)
- ARID5B (AT-rich interaction domain 5B)
- ASGR2 (asialoglycoprotein receptor 2)
- ATP2A3 (ATPase sarcoplasmic/endoplasmic reticulum Ca2+ transporting 3)
- BABAM2 (BRISC and BRCA1 A complex member 2)
- BCAT1 (branched chain amino acid transaminase 1)
- BCLAF1 (BCL2 associated transcription factor 1)
- BHMT (betaine--homocysteine S-methyltransferase)
- BMP1 (bone morphogenetic protein 1)
- BRCA2 (BRCA2 DNA repair associated)
- BTC (betacellulin)
- C2 (complement C2)
- CCL18 (C-C motif chemokine ligand 18)
- CCNH (cyclin H)
- CD84 (CD84 molecule)
- CDH6 (cadherin 6)
- CENPS (centromere protein S)
- CHD7 (chromodomain helicase DNA binding protein 7)
- CHI3L1 (chitinase 3 like 1)
- CHMP6 (charged multivesicular body protein 6)
- CHRNG (cholinergic receptor nicotinic gamma subunit)
- CIB2 (calcium and integrin binding family member 2)
- CYP1A1 (cytochrome P450 family 1 subfamily A member 1)
- DCK (deoxycytidine kinase)
- DEPDC5 (DEP domain containing 5, GATOR1 subcomplex subunit)
- DOCK9 (dedicator of cytokinesis 9)
- GATA3 (GATA binding protein 3)
- GGA1 (golgi associated, gamma adaptin ear containing, ARF binding protein 1)
- HLA-DMA (major histocompatibility complex, class II, DM alpha)
- IKBKE (inhibitor of nuclear factor kappa B kinase subunit epsilon)
- LINC01565 (long independently transcribed non-coding RNA 1565)
- NFKBIE (NFKB inhibitor epsilon)
- NMT1 (N-myristoyltransferase 1)
- PRSS23 (serine protease 23)
- RAB27A (RAB27A, member RAS oncogene family)
- SCP2 (sterol carrier protein 2)
- SH3BP5 (SH3 domain binding protein 5)
- SLC5A6 (solute carrier family 5 member 6)
- TCERG1 (transcription elongation regulator 1)
- TIPARP (TCDD inducible poly(ADP-ribose) polymerase)
- TOP2A (DNA topoisomerase II alpha)
- UBE3C (ubiquitin protein ligase E3C)
